Organism: Homo sapiens
Source: Harmonizome dataset LINCS L1000 CMAP Signatures of Differentially Expressed Genes for Small Molecules
Set type: small molecule perturbation
Association: gene-small molecule associations by differential expression of gene following small molecule perturbation
Measurement: gene expression by L1000 assay

Increased expression (26):
1060P11.3, ABAT, ALDH5A1, ASNS, AZGP1, BEX1, CLIC4, EEF1A2, GDF15, GLRX, HBB, HBD, HLA-DQA1, HSPA1A, HSPA5, HYOU1, IFI30, LYZ, MAP7, MEST, PDIA4, PRF1, S100A8, STEAP1, TSC22D1,
XBP1

Decreased expression (20):
- ADH1B (alcohol dehydrogenase 1B (class I), beta polypeptide)
- ASPN (asporin)
- BST2 (bone marrow stromal cell antigen 2)
- CCND1 (cyclin D1)
- COL6A1 (collagen type VI alpha 1 chain)
- CXCL14 (C-X-C motif chemokine ligand 14)
- GOLGA8A (golgin A8 family member A)
- GPM6B (glycoprotein M6B)
- IFI27 (interferon alpha inducible protein 27)
- IFI44L (interferon induced protein 44 like)
- IKZF1 (IKAROS family zinc finger 1)
- LHFPL6 (LHFPL tetraspan subfamily member 6)
- LRRC17 (leucine rich repeat containing 17)
- MX1 (MX dynamin like GTPase 1)
- NR2F2 (nuclear receptor subfamily 2 group F member 2)
- PBX3 (PBX homeobox 3)
- PLPBP (pyridoxal phosphate binding protein)
- PODXL (podocalyxin like)
- S100A2 (S100 calcium binding protein A2)
- SET (SET nuclear proto-oncogene)

Gene list: BRD-K79131428_-666_A375_6.0_h_10.0_um
